Set: decitabine homo sapiens gpl571 gse29077 chdir
Species: Homo sapiens
Database: Enrichr library Drug Perturbations from GEO 2014
Study: GSE29077
Set type: genes differentially expressed after treatment with a drug or compound
Resource: http://www.ncbi.nlm.nih.gov/geo/

Up-regulated or higher (455):
ACAT1, ACTA2, ACTG1, ACTN1, ACTN4, ADGRG1, ADGRG6, ADI1, AHSA1, AKAP12, ALDH3A1, AMZ2, ANXA4, ANXA5, AP2S1, AP3S1, APLP2, APOC1, AQP3, AREG, ARF4, ARL3, ARL8B, ARPC1B, ARPC2,
ARPC3, ARPP19, ASCC3, ATP1B1, ATP5F1C, ATP5F1E, ATP5MC2, ATP5MF, ATP5MG, ATP5MJ, ATP5PB, ATP5PD, ATP6AP2, ATP6V0E1, ATXN10, B2M, BCAP31, BEX3, BHLHE40, BLVRB, BOLA2B, BTG3, BUD31, BZW2, CAPNS1,
CAV1, CCDC90B, CCDC92, CCND3, CCNG1, CD63, CD9, CDH1, CDIPT, CDK1, CDK2AP1, CDK7, CDKN1A, CFAP20, CFLAR, CHCHD2, CHMP5, CHP1, CIAO2B, CIB1, CLEC18C, CLIC4, CLU, COCH, COQ10B,
COX17, COX5A, COX5B, COX6A1, COX6B1, COX7A2, COX7C, COXFA4, CRA, CSRP2, CST3, CSTF3, CTBP2, CTNNA1, CTNNAL1, CTR9, CTSB, CTSH, CTTN, CYB5B, CYFIP1, CYFIP2, DAP, DAZL, DDB2,
DDR1, DDX47, DENND5A, DIABLO, DKK1, DNAJA1, DPM1, DRAM1, DSP, DST, DUSP14, DYNC1I2, DYNLL1, EBAG9, EEF1D, EI24, EIF3C, EIF3F, EIF3H, EIF4A3, ELF4, ELOB, EMC3, EMC7, EMP1,
EMP3, ENO3, EPAS1, EPB41L4B, EPCAM, F2RL1, FAM162A, FANCI, FAS, FAU, FBN2, FBXL5, FBXO9, FDXR, FERMT2, FHL1, FHL2, FKBP1B, GABARAP, GABARAPL2, GADD45A, GALNT2, GBE1, GCH1, GDF15,
GHITM, GLDC, GLRX, GNAS, GNG5, GORASP2, GPD1L, GPRC5A, GPX1, GPX2, GPX3, GSN, GTF2A2, GTF3A, HACD1, HIGD1A, HINT1, HLA-A, HLA-C, HMGA1, HMGB3P30, HMGN3, HSPH1, ID2, IER3,
IER5, IFT57, IGF1R, IGFBP6, IQCJ-SCHIP1, IST1, ITM2B, JAG1, JPT1, JUP, KCMF1, KCNK1, KIAA1755, KLF4, KRT10, KRT19, LAMP1, LAPTM4B, LGALS3, LIMA1, LIPA, LITAF, LOC401002, LOC402057, LOC440354,
LOC92482, LRP10, LRPPRC, LRRC59, LSG1, LSM14A, LXN, LY6D, LYRM1, MAGEA6, MAP1LC3B, MAPK6, MAPRE1, MCL1, MDH1, MDH2, MEA1, MED13, MICAL2, MICU2, MKNK2, MLF2, MLH1, MOSPD1, MRLC2,
MRPL18, MRPL33, MRPS12, MRPS33, MSN, MXRA7, MYL12A, MYO6, MYOF, MZT2A, NCOA4, NDUFA3, NDUFA8, NDUFAB1, NDUFB2, NDUFB4, NDUFB5, NDUFB8, NEDD8, NELFE, NHERF1, NMB, NME1, NPTN, NRG1,
NUDT15, NXT2, ODC1, OPTN, OR7E38P, ORMDL2, P3H2, P4HA2, PAPSS2, PARK7, PCNP, PDIA6, PDLIM1, PDXK, PFDN5, PFKP, PHACTR1, PHLDA1, PIGP, PLIN3, PLOD2, PNRC1, POLR2B, POMP, POP4,
POP5, PPM1A, PPM1D, PPP2CB, PPP4R1, PRKAR1A, PRPSAP2, PRR13, PRSS55, PSAP, PSMA3, PSMA4, PSMA6, PSMB1, PSMB2, PSMB3, PSMB4, PSMB7, PSMD7, PSMD8, PSMG2, PTEN, PTPRO, PXDC1, RAB11A,
RAB1A, RAB5C, RAB5IF, RAB6A, RAB6C, RAD51C, RAP1B, RAP2B, RBM47, RFX5, RGPD5, RHEB, RHOF, RNF103, RPL22L1, RPL23A, RPL35A, RPL41, RPL7A, RPLP0-LIKE, RPLP2, RPN2, RPS10, RPS11, RPS12,
RPS15, RPS18, RPS19, RPS2, RPS20, RPS27L, RPS3A, RPS4X, RRAGA, RRBP1, RTRAF, RXRA, S100A13, S100A2, S100A3, S100A6, S100P, SAP18, SAT1, SDHA, SEC23IP, SEC31A, SEC61B, SEM1, SEPTIN10,
SEPTIN11, SEPTIN9, SERINC3, SERP1, SERPINE2, SERPINF1, SETD3, SFN, SKIC8, SLC25A6, SLC27A2, SLC30A1, SLC36A2, SLC38A2, SLC39A6, SMARCA1, SNF8, SNRNP27, SNRPD2, SNX3, SOCS2, SPANXA1, SPANXB1, SPANXC, SPARC,
SPINT2, SPTBN1, SRGN, SRP14, SRP54, SSR1, ST13, STAT3, STK17A, STOM, SUMO1, SUMO3, SYNM, TAF10, TAF7, TAX1BP1, TAX1BP3, TBCB, TCP1, TES, TFPI2, TIGAR, TIMP1, TM7SF3, TM9SF2,
TMBIM6, TMCO1, TMEM131, TMEM18, TMEM41B, TMEM70, TMX4, TNFRSF10B, TOB1, TOMM7, TOP1, TP53I3, TPD52, TPT1, TRIAP1, TRIP12, TSC22D1, TSG101, TSLIG3A, TSPAN13, TSPYL1, TUBB2A, TUBB6, TXNDC9, UBA1,
UBA52, UBB, UBC, UCHL3, UCP2, UFC1, UFD1, UGP2, UNC13C, UPK1B, UQCRC1, UQCRQ, VAMP3, VAMP7, VAMP8, VAPA, VDAC2, VMP1, WDR1, WSB2, WWP1, YBX1, YBX3, YPEL5, YWHAE,
ZFAND5, ZFP36L2, ZMPSTE24, ZNF217, ZNG1A

Down-regulated or lower (277):
AARS1, ACLY, ACTB, ACTG1, AGFG1, AKR1B10, AKR1C1, AKR1C2, AKR1C3, ALDH1A1, AMIGO2, AMOTL2, ANAPC5, ANP32A, ANP32B, ANP32E, ANXA1, ANXA2P2, APEX1, ASPH, ATF4, AXL, BCLAF1, BTF3, CA12,
CALM2, CCDC88A, CD24, CDC27, COL5A2, CRA, CRYZ, CTPS1, CTSL, CXCL5, DBF4, DDX3X, DEK, DHFR, DHX15, DIPK1A, DKC1, DNAJC25-GNG10, DNAJC9, DSTN, DUT, EEF1A1, EEF1B2, EEF1G, EEF2,
EID1, EIF1, EIF1AX, EIF3L, EIF4A1, EIF4A2, EIF4G2, EIF5, EIF5A, ENO1, EPRS1, EREG, ERLIN1, EWSR1, FABP5, FBL, FKBP3, FLNA, FTL, FZD2, G3BP1, GALNT10, GCLM, GGCT, GINS1,
GLO1, GLS, GMNN, GPATCH11, H2AX, H2AZ1, H3P6, HACD2, HCG_1749005, HDGF, HMGB1, HMGB2, HMOX1, HNRNPA1, HNRNPA1P10, HNRNPA2B1, HNRNPA3, HNRNPC, HNRNPD, HNRNPDL, HNRNPH1, HNRNPK, HNRNPR, HSP90AA1, HSP90AB1,
HSP90B1, HSPA1A, HSPA1B, HSPA8, HSPD1, HSPE1, ID1, IDH1, IGFBP4, IGFBP7, IL11, IPO7, ITGB1, KHDRBS1, KIF18B, KPNA2, KPNB1, KTN1, KYNU, LBH, LDHB, LGR4, LOC643300, LOC728643, LOC729998,
LOC730107, LSM5, MAD2L1, MAGOHB, MARS1, MATR3, MCM6, ME1, MELK, METTL5, MIR1244-2, MLLT11, MORF4, MORF4L2, MRPL15, MRPL19, MSH3, MSH6, MTERF3, MTHFD2, MYC, MYO3B, NAA50, NACA4P, NAMPT,
NAP1L1, NCKAP1, NFE2L2, NME4, NNMT, NOP56, NPM1, NQO1, NUCKS1, NUCLEOLIN, OAZ1, ORC6, OSTM1, PAICS, PALLD, PBK, PCBP1, PDLIM5, PFKFB3, PFN1, PGD, PLS3, POLR2L, PON2, PPA1,
PRDX3, PRKCA, PRMT1, PSMA1, PSMC6, PTBP1, PTGES3, PTMA, PTMAP7, PTP4A1, PTTG1, PWP1, QKI, RACGAP1, RAD21, RAD23B, RAN, RANBP1, RBM3, RECQL, RPL10A, RPL13, RPL13A, RPL13AP5, RPL15,
RPL17, RPL22, RPL23A, RPL28, RPL3, RPL31, RPL39, RPL4, RPL5, RPL7AP12, RPLP1, RPS10, RPS13, RPS14P3, RPS17, RPS23, RPS8, RRM2, RSL24D1, RTN4, SCD, SEC11A, SERBP1, SERPINE1, SET,
SHLD2, SLBP, SLC3A2, SLC44A5, SLC52A3, SLC7A11, SLC7A5, SMC3, SPP1, SRSF1, SRSF2, SRSF3, SSB, SUMO2, SYNCRIP, SYPL1, TCEAL4, TGFBI, THBS1, TIPIN, TMEM126B, TMSB4XP8, TNPO1, TNRC6B, TNS3,
TOP1, TOP2A, TPI1, TPM2, TRA2B, TRAM1, TRIM16, TUBA1C, TUBB, TWF1, TXN, U2AF1, UBC, UBE2I, UBE2S, UBXN2A, UGDH, UNG, VDAC1, VIM, WDR11, XPOT, YWHAQ, YWHAZ, ZC3H15,
ZFP36L1, ZNF146
